Organism: Homo sapiens
Source: Enrichr library LINCS L1000 Chem Pert
Set type: genes differentially expressed after treatment with a drug or compound
Resource: https://clue.io/

Up-regulated or higher (69):
ADD3, AFF1, AKR1C3, ALDH1A1, ALDOC, ANK3, ANXA4, AOC1, BEX3, CAST, CD44, CLEC11A, COL9A2, CTSL, CXCL12, DEGS1, DEPP1, DHRS7, DPYSL2, DTX4, ENDOD1, FABP4, FADS1, FBN1, FLRT2,
GLRX, HLA-G, HSD17B11, ICAM2, IFI27, IFI6, IGKC, IGL, IRS2, JUP, KRT19, LDOC1, LGALS3BP, LMCD1, LXN, MAOA, MTMR11, MVP, NAP1L1, NIPSNAP1, OAS1, PFKM, PGM1, PHYH, PLAAT3,
PLIN2, PLS3, PROM1, PROS1, PRUNE2, PSMB8, QPCT, RNF128, SLC2A3, SPINT1, SPP1, TCEAL9, TCN1, TM4SF1, TSPAN8, TUBA1A, VAT1, VCAN, VIM

Down-regulated or lower (31):
AGT, AQP3, ASS1, CNOT4, EGFR, EREG, EVL, F3, GCLC, GLUL, GPRC5A, HP, IFITM1, LRRC17, LTF, MBP, MKNK1, MMP9, MREG, MYCBP, NGRN, ORM1, PI3, PPIF, PSTPIP2,
RPA3, S100A9, SLC1A3, TNC, VEGFA, WNT5A

Gene set: LJP006 HT29 24H-nintedanib-1.11
